Organism: Rattus norvegicus
Source: Enrichr library DrugMatrix
Set type: genes differentially expressed in rat or human cells and tissues after a compound
Resource: https://ntp.niehs.nih.gov/drugmatrix/

Up-regulated or higher (275):
A2m, Abhd2, Acad8, Acox2, Acss2, Adamts1, Adh1c, Adora3, Adss2, Akap4, Amacr, Anxa5, Apoa1, Arf4, Asic4, Tat, Atp6v1a, Banf1, Bpnt1, Bsg, Btg2, C13h1orf115, C1qa, C1qb, C1qc,
C1s, C2, C3, C4bpa, C4bpb, C5l1, C9, Capn15, Carhsp1, Ccl22, Ccl6, Cd302, Cd36, Cd53, Cd74, Cdc50a, Cebpd, Cfi, Chac1, Chpt1, Chst10, Clec4f, Clta, Clu, Cnp,
Col18a1, Col4a1, Copz1, Cp, Cpb2, Cpne8, Creld2, Csrp1, Ctsd, Ctss, Cxcl1, Cxxc5, Cyb5b, Cyp1b1, Cyp2c22, Cyp7a1, Dapk1, Ddx6, Depp1, Dnajc3, Dusp2, Dynll1, Ebp, Ebpl, Eci3,
Eef1b2, Lbp, Eif4a1, Emc3, Enpp3, Esd, Ets2, F10, Fam237a, Fam3a, Fgb, Fgfr2, Fkbp1a, Fmo5, Fndc3b, Fos, Fth1, G3bp2, Gabarap, Galnt2, Gc, Gcgr, Gda, Gdi2, Glod5,
Glul, Gmfg, Gne, Gpnmb, Grn, Gsap, Gtf2b, Havcr1, HIST1H4B, Hmga2, Hmox1, Hnrnpk, Hnrnpm, Hp, Hpn, Hsd17b6, Hspa5, Hspa8, Icam1, Idi1, Il33, Inhbe, Isyna1, Itih3, Itih4,
Jak3, Junb, Kcna2, Kdelr2, Pnp, Krcc1, Lamp1, Lcat, Lcn2, Ldhal1, Lgals3, Lgals3bp, LOC100910973, LOC498277, Lrg1, Lurap1l, Lyz2, Mag, Manf, Mgat3, Mmp2, Mrps12, Mrps28, Mrps5, Msmo1,
Mxd4, Myh9, Myo9a, Nek6, Net1, Nherf1, Ninj1, Nipsnap3a, Nlgn2, Nme2, Npc2, Nptxr, Nqo1, Nr1h3, Nrbp2, Nudt4, Oaf, Orm1, Os9, P4hb, Pabir1, Pcbp1, Pck1, Pcolce, Pdia3,
Pdia4, Pdia5, Pecr, Pgap6, Pgk1, Phb2, Plac8, Plbd1, Plbd2, Plpp3, Plpp5, Pnrc1, Pon2, Popdc2, Ppp1r3c, Prelid1, Prkar2a, Psmb10, Rab17, Rab38, Rab5if, Raly, Rbp1, Rcl1, Retreg1,
Rnd2, Rnf130, Rpsa, Rrp7a, RT1-Da, RT1-DMb, S100a9, S100b, Sc5d, Scarb1, Scn4a, Scp2, Sdf2l1, Sec11a, Sec11c, Sec22b, Selenof, Selenop, Serp1, Serpina10, Serpina11, Serpina3m, Serpina3n, Serping1, Sert1,
Skap2, Slc16a1, Slc25a10, Slc38a2, Slc38a3, Slc38a4, Slc44a4, Slpi, Smim14, Smpd1, Snw1, Snx5, Sod2, Sorbs1, Sqor, Srd5a1, Srm, Ssr1, Ssr2, Stap2, Stat3, Sult1a1, SULT1C1, Dst, Syvn1,
Tacr1, Tagln2, Tars1, Tgm2, Thada, Tm4sf4, Tmed2, Tmed9, Tmem176a, Tnfrsf9, Tprg1l, Tram1, Trappc13, Tsc22d1, Tspan12, Tyrobp, Ube2g2, Ubqln1, UGT1A6, Uso1, Vmp1, Vps51, Vtn, Zfp36, Zfp36l1

Down-regulated or lower (325):
Aadac, Abat, Abcb11, Abcb6, Abcc2, Abcc6, Acaa1b, Acaa2, Acadl, Acadm, Acads, Acadvl, Acat1, Acly, Acox1, Acsl1, Acsl4, Acy1, Adi1, Adtrp, Ahcy, Akr1c14, Akr7a3, Alad, Alas2,
Alb, Alcam, Aldh3a2, Ang, Aox1, Apcs, Apoa2, Apoa5, Apoc1, Apoe, Arhgef19, As3mt, Asgr2, Asic3, Atp5f1a, Atp5f1c, Atp5f1d, Atp5mc1, Atp5mc2, Atp5mc3, Atp5pb, Atp5po, Avpr1a, Baat, Babam2,
Bckdhb, Bkgd, Bola1, Btf3, Bzw1, Ca3, Canx, Cavin3, Cd14, Cdc42, Cdip1, Cdo1, Cela1, Ces1c, Ces1e, Cisd1, Clk4, Clpx, Cmbl, Comt, Cops9, Cox5a, Cox7b, Cpt1a, Creg1,
Crem, Crot, Csad, Cth, Cxcl12, Cyb5a, Cycs, Cyp2a2, Cyp2c11, Cyp2c6, Cyp2e1, Cyp2f4, Cyp3a18, Cyp3a23-3a1, Cyp4f6, Dcxr, Ddc, Decr1, Dhrs1, Dhtkd1, Dio1, Uox, Dpp4, Dpyd, Dpys,
Dynlt3, Echdc2, Eef2, Egfr, Ehhadh, Eif2s1, Eif5, Enpep, Enpp2, Ephx1, Ephx2, Ethe1, Fabp1, Fabp7, Fads1, Fads2, Fah, Fahd2a, Fbxo9, Fetub, Fmo1, Fmo3, Ftcd, G6pc1, Gamt,
Gars1, Gbe1, Gckr, Gclc, Gclm, Gjb1, Gk, Glyatl2, Gnmt, Grhpr, Grpel1, Gsta2, Gstm1, Gsta3, Gstt3, Haao, Hacl1, Hadh, Hadhb, Hao2, Herpud1, Hprt1, Hrg, Hsd17b10, Hsd17b2, HSD3B,
Hspe1, Ibsp, Insig2, Isca2, Ivd, Ivns1abp, Khk, Kynu, Ldha, Lhpp, Lias, Lipc, Lmbrd1, LOC100125365, Lrp1, Macrod1, Maob, Map2k5, Mbl1, Mcee, Mdh2, Me1, Mgat4b, Mgmt, Mgst1,
Mif, Mlycd, Mpc1, Mrpl16, Mrpl18, Mrpl28, Mrpl9, Mrps25, Msrb1, Mst1, Mtarc1, Mtarc2, Naxd, Naxe, Ndufa3, Ndufa5, Ndufb10, Ndufb11, Ndufb5, Ndufb8, Ndufs7, Nedd8, Nipsnap1, Nit1, Nit2,
Nme3, Notch2, Nr0b2, Nr1h4, Nrep, Nudt7, Osgin1, Otc, Pah, Papss2, Pbld1, Pccb, Pebp1, Pemt, Pfkfb1, Pgam1, Pgrmc1, Pmpca, Pold4, Pon1, Ppa1, Prdx1, Prdx2, Prdx4, Prg2,
Prkd3, Prodh2, Prph, Psma4, Psma5, Psmb3, Psmb7, Psmc1, Psme1, Psme4, Psmg1, Ptgr1, Pttg1ip, Pxmp2, Pxmp4, Pyroxd2, Qprt, Rab29, Rbis, Rdh16, Reep6, Retsat, Rexo2, RGD1561181, RGD1564906,
RGD1565157, Rida, Rnase4, Rnls, Rpl10, Rpl10a, Rpl32, Rpl39, Rps10, Rps17, Rps19, Rps3a, Rps6, Rrbp1, Samm50, Sccpdh, Sdc2, Sdhb, Sds, Secisbp2l, Selenbp1, Serpina3c, Serpind1, Shmt2, Slc10a1,
Slc22a1, Slc22a18, Slc25a20, Slc25a3, Slc27a2, Slc2a2, Slc37a4, Slc66a2, Slc7a9, Slco1a1, Slco2b1, Snrnp25, Sod1, Spp2, Srsf11, St3gal6, Stac3, Stmn1, Stmp1, Sub1, Sult1e1, Sult2a1, Tbca, Tent2, Tfrc,
Timm13, Tln2, Tmbim6, Tmem14c, Tmem205, Tmem223, Tpt1, Trap1, Tsku, Tst, Tubb4b, Ugp2, Ugt2b15, Upb1, Uqcrc2, Uqcrh, Urah, Urod, Use1, Vkorc1, Vps29, Wbp1l, Wbp2, Xpo7

Gene set: Benzethonium Chloride-30 mg/kg in Corn Oil-Rat-Liver-5d
